Organism: Rattus norvegicus
Source: Enrichr library DrugMatrix
Set type: genes differentially expressed in rat or human cells and tissues after a compound
Resource: https://ntp.niehs.nih.gov/drugmatrix/

Up-regulated or higher (324):
Nxt1, Ankrd13c, Pgk1, Rheb, Srd5a3, Zfx, Prg2, Asxl1, Mdh2, Arl8b, LOC690109, Ilk, Nudt21, Polr2f, Alas2, Hp, Sdf4, Papola, Pfdn5, Cfl1, Pnp, Vdac3, Shmt2, Kcna2, Mrps5,
Ndufb11, Ola1, Cs, Mrps30, Vwf, Glod5, Ei24, Dusp7, Aasdhppt, Pacc1, Tmem14c, Chchd3, Fbxo9, Tyrobp, Pip5k1b, Plod2, Npy, Ccni, Pgap6, Vps25, Ankrd10, Txn1, Sec11a, Wdr1, Actr10,
Srgn, Ca2, Spcs3, Atp6v1a, Npc2, Tmed2, Rsl1d1, Tk1, Usp1, Arrb2, Tnfsf13, Tmed9, Sparc, Sypl1, Ldha, Scn4a, Mthfd2, Psat1, RGD1563521, Hmgn1, Krcc1, Cept1, Sub1, Ptpn11, Hnrnpk,
Larp7, Sh3bgrl3, Gmfg, Pon2, Cert1, Gja1, Emb, Psmc1, Evi2a, HIAT1, Cd1d1, Trappc13, Rpl12, Tceal8, Atic, Rps20, Arhgdib, Fgl2, Shisa5, Zc3h15-ps3, Bri3, Rad23b, Prps1, Gspt1, Nlgn2,
Spp1, Stard7, Hspa5, Ubl3, Plpbp, Hspa8, Clec4a3, Acp5, Cbln2, Hopx, Chmp5, Mgat3, Bcap31, Tmem167b, Anxa1, Cd48, Rpl29, Dlat, Acaa2, Parp2, Fcf1, Gpnmb, Tomm22, Ceacam1, Fastkd2,
Urah, Tmem183a, Rbm39, Tmed10, Ldhal1, Eif3h, Hrg, C1qbp, Skap2, Pdcd6ip, Mmp2, Dennd5a, Cxcl12, Bzw2, B3GNT1, Btf3, Ap1s2, Eef1e1, Macroh2a1, Snrpel1, Qki, Dnaja2, Rbpms2, Trappc2, Amfr,
Snx5, Rnf130, Laptm4b, Lamp1, Pum3, Cdc50a, Cd63, Npm1, Acsl4, Afg3l2, Nfe2l2, Ppa1, Sf3b3, Micos10, Glul, Fech, Tcp1, Tacr1, Prr13, Cstb, Tram1, Clta, LOC103690178, Phb2, Tspan3,
Rpl23, Canx, Psenen, Ube2l3, Tgoln2, Esd, Cmc1, Manf, Adora3, Tagln2, Flna, Rbis, Fam98a, Ndufv2, Hprt1, Larp4b, Hnrnpf, Sdcbp, Banf1, Ran, Bzw1, Clpx, Vdac2, Cycs, Fcnb,
Slc40a1, Sephs2, Zfand6, Lage3, Snw1, Hsbp1, Gsta2, Sec11c, Rnasek, Atp5f1a, Ptdss1, Timm8a1, Snx3, Urod, Uqcrh, Egln1, Nme2, Katnbl1, Mgst1, Serp1, Glod4, Mrpl18, Cisd1, Ppp4r3a, Pabir1,
Ube2f, Nipsnap3a, Lum, Hspe1, Ube2v2, Ptcd3, Dapk1, Inhbe, Atp5pb, Arf4, Chst12, Papss1, Polr1b, Fhl1, Rps10, Stt3b, Dnajc8, Ndufb7, Psma5, Alpk3, Bpgm, Srm, Ibsp, Psme2, Atp5mc3,
Mrps7, Nptxr, Irf9, Rbm3, Septin5, Lrba, Ndufb5, Orc6, Sod2, Pcbp1, Kdelr2, Rps6, Alox15, C1qc, Popdc2, Selenof, Taldo1, Psma6, Klf6, Rbbp7, Gbe1, Gtf2h5, Plpp5, Apoa1, Tfrc,
RT1-Da, Cd36, G3bp2, Rps19, Cdca4, Atp5po, Exoc3l4, Nomo1, Rab5if, Farsb, Gabarap, Usp5, Prdx2, C2, Anp32e, Dohh, Tmcc2, Dync1i2, Cpne3, Ostf1, Pcolce, Yars1, Atp6ap2, Ssr2, Smpd1,
Uba2, Fam174a, Gypc, Immt, Bcas2, Copb2, Tmod3, Plin3, Ghdc, RGD1561181, Dstn, Faap24, Tln1, Dhrs11, Gusb, Pld2, Stradb, Lyz2, Pnrc2, LOC120102456, Tmed7, Ndufb10, Pdlim1, Bud23

Down-regulated or lower (276):
Abcb10, Abcb6, Abtb1, Acta2, Acyp1, Adi1, Adprs, Adra1b, Ahcy, Aif1, Akr1a1, Alad, Anapc2, Ap2m1, Arap1, Arhgap45, Arl4a, Arl5c, Arpc1b, Atad2, Atg101, Bach1, Bap1, Baz1b, Blk,
Bloc1s2, Bnip3l, Brpf1, Bst1, Calm3, Carhsp1, Ccdc12, Ccdc47, Ccl6, Ccne1, Cd37, Cd53, Cd74, Cdc45, Cdh1, Cenpt, Chd3, Chst10, Churc1, Cirsr, Clk4, Cmtm7, Cndp1, Cnn2, Cnot9,
Cnppd1, Cox17, Cox7a2l, Crebbp, Creg1, Csrp1, Ctdsp1, Ctla2a, Ctnnbl1, Ctse, Cyb561a3, Dalrd3, Dazap1, Dek, Dennd4b, Dhrs1, Dnajc9, Dnase1l3, Dnmt1, Dot1l, Dpp4, Dusp2, Dut, Eef1b2, Eif2s1,
Eif5, Emc6, Erp29, Ewsr1, Ezh1, Fam111a, Fam120a, Fam89b, Fancd2, Fbxo7, Fbxw11, Fbxw5, Fermt3, Foxa3, Fth1, Furin, Gata1, Gga3, Ggh, Git2, Gnb1, Gpsm2, Grk2, Gstp1, Gtpbp2,
Guk1, H2az2, Hal, Haus4, Hdac1, Hdgfl2, Hipk1, Hmgb1, Hmgb2, Hnrnpm, Il16, Il2rg, Incenp, Ints13, Ip6k1, Irf7, Isca1, Kansl2, Kat2b, Kcnn4, Kel, Khk, Kifc1, Kmt5c, Kntc1,
Lcn2, Lcp1, Lig1, Lig4, Limd2, LOC366772, LOC682398, LOC685548, Lrg1, Lsm14a, Lsp1, Maf1, Mag, Map2k5, Mat2b, Mcm4, Mgat1, Mki67, Mkrn1, Mmp14, Mmp9, Mpnd, Mpp1, Msrb1, Mta2,
Mtarc2, Mvk, Mxd3, Mybl2, Myh9, Ncaph2, Ndufb8, Nedd4l, Nop53, Nrbp1, Nudt4, Numa1, Nup210, Orm1, Pcna, Pecr, Pik3cd, Pip4k2a, Pkib, Plac8, Pmvk, Pnrc1, Polr2i, Ppp1cc, Prkd3,
Prph, Prpsap2, Prr14, Psmb3, Psmc4, Psmd13, Psme4, Ptp4a3, Ptpn18, Pts, Puf60, Rab27a, Rasa3, Rassf5, Rbm10, Rbm8a, Rexo2, Rfc3, Rmnd5a, Rnasel, Rnf10, Rnpep, Rpl10a, Rpl32, Rpl39,
Rpl6, Rps11, Rps15, Rps3a, Rpsa, Rsad2, S100a4, S100a9, Sae1, Samm50, Scoc, Sdhb, Septin1, Sert1, Sf3b2, Sike1, Slc16a1, Smad5, Smc1a, Smox, Spc24, Sptbn1, Srsf5, Stat2, Stk10,
Stmn1, Stmp1, Suds3, Supt16h, Syk, Tarbp2, Tardbp, Tbca, Tbce, Tcp11l2, Thoc5, Tjap1, Tlnrd1, Tmem134, Tmem222, Tmpo, Tnfsf12, Tollip, Tpcn1, Tpsb2, Tpt1, Trak2, Trim28, Triobp, Trrap,
Tuba1b, Tubb4b, Tubb5, Ube2b, Ubl4a, Ubqln4, Ubr4, Ucp2, Unc93b1, Use1, Vim, Wbp2, Wdr45, Wipf1, Xpo7, Ybx1, Ybx3, Ypel3, Ypel4, Ythdf1, Ywhag, Zbtb7a, Zdhhc16, Zfp36l1, Zfp36l2,
Zfp469

Set: Doxorubicin-0.65 mg/kg in Saline-Rat-Bone marrow-1d
